Organism: Homo sapiens
Source: CM4AI KOLF21J CRISPRi Gene Perturbation Atlas, Harmonizome

Up-regulated genes (284):
ABCA10, ABCC3, ABO, ABRA, ADAMTSL2, ADCY9, ADORA3, AIFM2, ALDH3B1, ALLC, ALOX15B, AMN, ANGPT4, APLNR, APOBEC3H, APOBEC4, APOH, ARHGAP17, ART3, ASB9, B3GALT2, BAHCC1, BCKDHB, BLNK, BORCS6,
BTNL8, C19orf67, C1orf105, C1orf232, C1orf87, C1QTNF9B, CACNA1G, CCDC3, CCDC51, CCDC81, CCK, CCR3, CCR9, CD1A, CD79A, CDH26, CDK5R2, CFAP90, CFHR3, CHCT1, CHI3L2, CHRM1, CIMIP5, CLCNKA, CPLANE2,
CXCL17, CYP3A43, CYP4B1, DACH2, DDX53, DLG3, DNAH10, DNAJB9, DPRX, DRC1, DUXB, DYDC1, DYNAP, EBF4, EGR2, ELOA2, ELOVL3, EPHA5, ERGIC1, FAM107A, FAM163A, FAM186A, FAM240C, FBXO39, FIMP1,
FITM1, FMO1, FOXC1, FOXN3, FOXP3, FRAS1, FRYL, GABRR2, GATA2, GATA4, GATA5, GDF9, GJA9, GLYAT, GNG8, GP1BA, GPR20, GPR26, GPR75, GPSM3, GPX5, GRM6, H1-6, HAPLN1, HBA1,
HCRTR2, HGD, HMGCLL1, IFT52, IGIP, IL18R1, IL19, IL5RA, INSRR, IRX5, ITFG1, IZUMO3, KCNA1, KCND1, KDF1, KLF9, KLK7, KNG1, LAMP5, LDB3, LIMD2, LMAN2, LMOD2, LOC124906010, LPO,
LRRC36, LRRC38, LRRC69, LTB, LTBP2, LY6K, MAGED4, MAST2, MEIG1, MEIKIN, METAP1D, MILR1, MIXL1, MPPED1, MS4A12, MSTO1, MTF1, MYF5, MYO16, MYO3B, NAA11, NANOGP8, NDUFS4, NEDD8, NIM1K,
NLRP3, NME5, NOBOX, NOC4L, NOTUM, NPIPA3, NR1H4, NXPH3, OAS3, OPA3, OPRL1, OR10A2, OR14A2, OR52P1, P2RX6, P2RY13, PCDHB1, PCDHB10, PCDHGA2, PCDHGB5, PCDHGC4, PCSK7, PDE4C, PDE4D, PDE7B,
PFN4, PKP1, PLAAT4, PLCH2, PLK2, PLN, PNKP, PNLIPRP3, PNMA6F, PPP3R1, PRDM7, PROB1, PRR29, PSG8, PSMA8, PSORS1C2, PSPH, PSTPIP1, PTGER2, PTK6, PTPRB, RAB35, RAB3GAP2, RAD21L1, RAET1G,
RAG2, RANBP10, RASSF9, RGN, RGS8, RIPPLY1, RNF217, ROGDI, RPP14, RRH, RTL9, RUNDC3A, SCIN, SERHL2, SERINC4, SERPINA11, SERPINC1, SFN, SHD, SHISA8, SIGLEC8, SIX2, SLC12A2, SLC28A1, SLC2A14,
SLC2A5, SLC35A3, SMCO3, SMKR1, SNX31, SPATS2L, SPMIP3, SPMIP9, SPNS2, SQSTM1, SRPX, STAT5A, STOML1, SUN5, SYCP3, TAS2R19, TBC1D9, TCF4, TEX35, THBD, THEMIS, THRB, THTPA, TICAM1, TIMM17A,
TMEM238L, TMPRSS11F, TNFSF9, TNIP3, TRAF3IP2, TRIM74, TSHB, TSPAN1, TSPAN32, TTC24, TTLL10, UBASH3B, UBE2W, UIMC1, UPP2, USH1G, VWA3B, WDR38, WNK3, XRCC4, YME1L1, ZBBX, ZBTB16, ZC3H11B, ZCCHC18,
ZCCHC4, ZDHHC1, ZDHHC15, ZNF106, ZNF396, ZNF500, ZNF638, ZNF675, ZNRD2

Silenced gene: NMRK1
